# CPC008 A549 6H-ncgc00185087-01-10.0

Organism: Homo sapiens
Source: Enrichr library LINCS L1000 Chem Pert
Set type: genes differentially expressed after treatment with a drug or compound
Resource: https://clue.io/

Up-regulated or higher (167):
HEXB, RFNG, DPT, IL16, PDLIM4, ALOX5AP, TBC1D1, PRKCI, NPRL3, GINS3, SNRPD3, KANSL2, IFT81, NPFFR1, KCNMA1, INVS, PDIA5, KIF18B, ULK2, PAGR1, SYTL2, WSB1, ATP2B3, IL11RA, HOXB8,
CST8, KLK8, CD79B, TAF4B, TAF4, CHRNA3, FN1, RBPMS, CASC3, ITGA2B, ITPK1, KLHL26, UBE2C, KCND3, TGM2, CLDND1, LAMP2, IL12A, IGFBP1, GOLGA1, ATP6V0C, OPA1, NR0B1, LILRB3, ACO2,
CLEC10A, ELAVL2, CCKBR, BNIP3, NEU2, ARMC6, KIR3DL1, PRNP, DRD1, CNPPD1, NR0B2, KRIT1, TCF12, INPP5K, KCNA5, CEP76, IGKC, EPS15, ATN1, SYNRG, DDX31, ATP6V0A1, NOX4, NTRK2, DDB2,
SOX4, DTX2, WWOX, DLEC1, AHCYL2, APOOL, PROM1, ENC1, C1orf115, LCN2, BFSP1, LPCAT4, ART3, LHCGR, P4HTM, TLL2, NOS3, IFNA10, TRAM2, B4GALT4, KCNQ1DN, LAMA2, MAPK14, ATOSB, NOSIP,
HUS1, FKBP1A, PIGF, TFDP2, LOC220594, DNAH3, ANKRA2, CNOT1, STAC, PREPL, ATP2B1, NALF2, FMO5, NR4A3, ANKRD26, UBAP2L, KRT5, INHBE, HEATR1, COPS7B, NOX1, NRF1, CA12, OGT, FOXN1,
RENBP, ITGA2, CASP1, NOP14-AS1, HUNK, ERG, ITCH, ITGB4, ITSN1, BMP3, NAP1L1, PTPN18, IDUA, SHTN1, ZNF329, KCNJ12, KAZALD1, CLEC11A, CCDC7, GRK4, KCNK1, DCAF11, NABP1, INO80B, DNAI2,
COCH, OGFOD3, HLTF, MAP4K5, NRP1, LOXL2, DIPK2B, KRT4, NRXN2, RNF34, RTN3, TERF2IP, DKFZP434A062, PKP3, ATF4, IDS, THRA

Down-regulated or lower (91):
- ADCY2 (adenylate cyclase 2)
- ADIPOR2 (adiponectin receptor 2)
- AMBN (ameloblastin)
- APLP2 (amyloid beta precursor like protein 2)
- APPBP2 (amyloid beta precursor protein binding protein 2)
- ARAP2 (ArfGAP with RhoGAP domain, ankyrin repeat and PH domain 2)
- ARF1 (ARF GTPase 1)
- ARHGAP25 (Rho GTPase activating protein 25)
- ATP5MG (ATP synthase membrane subunit g)
- ATXN7L1 (ataxin 7 like 1)
- CALM1 (calmodulin 1)
- CAMSAP2 (calmodulin regulated spectrin associated protein family member 2)
- CCDC15 (coiled-coil domain containing 15)
- CD58 (CD58 molecule)
- CDK10 (cyclin dependent kinase 10)
- CEBPB (CCAAT enhancer binding protein beta)
- CEP164 (centrosomal protein 164)
- CEP57 (centrosomal protein 57)
- CEP85 (centrosomal protein 85)
- CHD3 (chromodomain helicase DNA binding protein 3)
- CKS2 (CDC28 protein kinase regulatory subunit 2)
- COG7 (component of oligomeric golgi complex 7)
- COMP (cartilage oligomeric matrix protein)
- COMT (catechol-O-methyltransferase)
- CPA4 (carboxypeptidase A4)
- CPS1 (carbamoyl-phosphate synthase 1)
- CROCCP2 (CROCC pseudogene 2)
- CRYZ (crystallin zeta)
- CX3CR1 (C-X3-C motif chemokine receptor 1)
- DBH (dopamine beta-hydroxylase)
- DDR1 (discoidin domain receptor tyrosine kinase 1)
- DDX3X (DEAD-box helicase 3 X-linked)
- DENR (density regulated re-initiation and release factor)
- DIAPH1 (diaphanous related formin 1)
- DIAPH3 (diaphanous related formin 3)
- DLG5 (discs large MAGUK scaffold protein 5)
- DMXL2 (Dmx like 2)
- DNAH9 (dynein axonemal heavy chain 9)
- DNAI1 (dynein axonemal intermediate chain 1)
- DNAJC8 (DnaJ heat shock protein family (Hsp40) member C8)
- DSP (desmoplakin)
- ECEL1 (endothelin converting enzyme like 1)
- EGFR (epidermal growth factor receptor)
- ELAVL1 (ELAV like RNA binding protein 1)
- ELK4 (ETS transcription factor ELK4)
- ETFB (electron transfer flavoprotein subunit beta)
- ETV6 (ETS variant transcription factor 6)
- FAM13A (family with sequence similarity 13 member A)
- FAM149B1 (family with sequence similarity 149 member B1)
- FANCI (FA complementation group I)
- FKBP2 (FKBP prolyl isomerase 2)
- FLOT1 (flotillin 1)
- FOXF1 (forkhead box F1)
- FOXO4 (forkhead box O4)
- FPR3 (formyl peptide receptor 3)
- GAD1 (glutamate decarboxylase 1)
- GPATCH3 (G-patch domain containing 3)
- H2BC11 (H2B clustered histone 11)
- H3C8 (H3 clustered histone 8)
- HELZ (helicase with zinc finger)
- HNRNPH2 (heterogeneous nuclear ribonucleoprotein H2)
- IL1B (interleukin 1 beta)
- INPP5D (inositol polyphosphate-5-phosphatase D)
- MAMLD1 (mastermind like domain containing 1)
- MBNL1 (muscleblind like splicing regulator 1)
- NPRL2 (NPR2 like, GATOR1 complex subunit)
- NR1I2 (nuclear receptor subfamily 1 group I member 2)
- NRAS (NRAS proto-oncogene, GTPase)
- OSGIN1 (oxidative stress induced growth inhibitor 1)
- PCM1 (pericentriolar material 1)
- PIK3R4 (phosphoinositide-3-kinase regulatory subunit 4)
- PNKP (polynucleotide kinase 3'-phosphatase)
- PPP1R17 (protein phosphatase 1 regulatory subunit 17)
- PSMA7 (proteasome 20S subunit alpha 7)
- PXN (paxillin)
- RBMS1 (RNA binding motif single stranded interacting protein 1)
- RC3H2 (ring finger and CCCH-type domains 2)
- RFX5 (regulatory factor X5)
- RGS5 (regulator of G protein signaling 5)
- RITA1 (RBPJ interacting and tubulin associated 1)
- SLITRK2 (SLIT and NTRK like family member 2)
- TFDP1 (transcription factor Dp-1)
- TNFRSF4 (TNF receptor superfamily member 4)
- TPD52L2 (TPD52 like 2)
- TRIB1 (tribbles pseudokinase 1)
- UBR5 (ubiquitin protein ligase E3 component n-recognin 5)
- VPS28 (VPS28 subunit of ESCRT-I)
- WASHC4 (WASH complex subunit 4)
- XBP1 (X-box binding protein 1)
- XPNPEP3 (X-prolyl aminopeptidase 3)
- YWHAQ (tyrosine 3-monooxygenase/tryptophan 5-monooxygenase activation protein theta)
